Gene list: BRD-K72894736
Species: Homo sapiens
Database: Harmonizome dataset LINCS L1000 CMAP Chemical Perturbation Consensus Signatures
Set type: small molecule perturbation
Association: gene-small molecule associations by differential expression of gene following small molecule perturbation
Measurement: gene expression by L1000 assay

Increased expression (201):
TTC19 NDUFB2-AS1 TSPYL2 MIA3 POLR2A TRIT1 IL1B PPIP5K1 SFI1 TBL2 CAMTA2 UBE2O CNOT2 MED8 MDH2 ELMO2 GOLGA8A HECTD4 SCAMP5 ZC3H12A MAST2 DENR CTSW PDSS2 SEC24C
CENPT SF3A1 DOCK3 ULK2 PID1 EP300 REG1B ARL4A CRTAM SRSF11 RNF187 CERK GTPBP2 MYT1 AIRIM DEGS1 VSIG10 SLC6A2 NFYC CD6 PIM1 ZFAND6 PIK3CD NARF GUSB
NDNF PPP1R17 MINK1 AKAP10 USP32P2 CXCL3 EMC1 DEDD CACNA1D SMURF2 TBC1D30 CNTN1 GYG1 PKDREJ RAB21 ETV1 GARS1 ZMPSTE24 RALYL FOXO3 MNT RNF40 CYFIP2 KDM6B APOD
PPIE TOB2 TSNAX KCTD13 GTPBP1 GPR19 PRKRIP1 PRL FUT1 STXBP5L TBC1D10B STAT4 SYT17 ARHGAP45 YARS1 GON4L GFPT2 CSK DEPDC5 MMP3 CSRNP2 PRND ECHDC2 GDF15 ARG2
WBP2 FSCN3 YJU2B SUPT4H1 HESX1 IL7R BRD4 CA10 TRIM33 NAPA PHLDA2 ASIC2 LZTR1 KPNA6 ZFPM2 NPRL3 SPG7 SEZ6L2 KAT2B ZNF45 KCND2 CHRDL1 IER2 TYW1 DROSHA
CADPS2 ERP29 SRPRB RAP1B RNFT2 STIMATE MORC2 CAPRIN2 ERGIC2 ATG2A ZCCHC8 THOC5 MIR22HG SETD4 DMRT1 DPP6 ZBTB24 NAA50 TRIM58 TTI1 VPS4A GRIK2 CDK12 ST8SIA5 NGLY1
TMEM39A GPR17 ECEL1 BAZ1B VAV1 BMAL1 ITK SEC23B RAB7A UPK3B SNRNP35 PPCDC NDRG3 POLR2J4 GGA1 ENGASE NAA40 FKBP9 ASCC2 RIT2 EIF2B3 BRD9 RNMT AKIRIN1 ETNK1
FECH GGNBP2 TAX1BP1 MAP2K4 CADM3 PRAME SRGAP3 MLYCD ADGRE2 ZKSCAN5 SAFB2 ACP3 SRSF6 UQCR10 H2BC21 FAM50B PRKAR1A METTL1 SNAP29 MYG1 MTCL2 RTL8A CBLN1 DEFA5 CHTOP
RAP1GAP2

Decreased expression (215):
DLGAP5, ZNF395, NUDT3, PER3, AGPS, MAG, CDK2, CRLF1, GLUD2, FCGRT, SMU1, TBL1XR1, NCBP1, UBE2A, URI1, B3GNT2, CWF19L1, PTTG1IP, PAPSS1, ZC3H13, METRN, ITGB6, THRAP3, PGF, DCAKD,
SIX1, UGP2, ANP32E, EXOC5, SEM1, PPARA, NNT, AKT1, APH1A, ENDOD1, ZNF22, SLC1A2, TBC1D2, AKR1C3, YWHAH, SLC2A10, ZXDB, DUSP11, PMVK, CDKN2A, CDK5RAP2, SH3PXD2A, SEC14L2, SUPT20H, EPHB6,
CDK18, MSH2, CDC50A, ARL4C, CDK5R2, SCP2, TLK1, PIBF1, CASP7, N4BP2L1, SERPINA10, ANXA6, CD177, CYP27A1, SUGCT, E2F5, TRIP11, MDFI, CALCRL, CHRNE, SLC52A1, SPTBN1, RAB14, B4GALT1, ZNF428,
GRK2, NHERF2, ITGA6, TAF9B, MYO1B, ARHGEF5, FNDC3A, SPAG8, RAC3, VIM, MUC4, CDC123, ZFHX4, FGFR2, RYK, UCP3, SHB, SENP6, SNN, PJA1, RGS9, SRSF1, EIF2S3, KRT6B, PAICS,
MAP3K2, KRCC1, AQP6, LSM12, FGF17, TIMM23, HP1BP3, PDE6A, THUMPD2, PDS5A, ECHDC1, STX10, FCHSD2, CCND2, OSTF1, BICD2, MAPKAP1, BAX, CAMKV, PLPPR3, ANAPC1, RAB4A, VRK2, KRT37, XRCC4,
FOXN3, LMAN1, SPG21, ANXA4, ZNF787, CYP2W1, VPS26C, EHMT1, CTNNA1, SCN5A, SPEF1, PRODH, ADCY8, NIPBL, UNC5B, HEY1, CACNA1E, MBD2, SIPA1L1, H2BC9, CLNS1A, AKR1C1, MED4, FOXC2, MN1,
KRT16, SPIN1, APAF1, SCTR, PKIA, WNT5B, CYBA, ALDH18A1, RNH1, SLC9D1, GJB5, CDIP1, HBB, RBM7, ARAP1, CDCA4, TMED10, HBS1L, DOK4, HHAT, MGAT5, PPP1R3C, DCAF10, SLC25A15, SNX7,
FMO3, SMAD4, EML4, ANKRD1, NEDD4, CALR, TSR3, RFXAP, HNRNPUL2, NRGN, NAA35, BDH1, CYP2J2, C2orf68, TCEA1, BACE1, TBCA, CBFB, ITPRID2, PHF11, METTL8, ITGA2, PPIL6, CDC37, SF3B4,
DLG1, MAP3K1, CYP1A1, PIH1D1, SLC16A1, RSU1, RTCA, SOX2, TRAM1, TMOD3, MACROH2A2, TJP2, IL4R, AP3B1, RIDA
